Gene list: pyrithyldione-7153
Species: Homo sapiens
Database: Harmonizome dataset CMAP Signatures of Differentially Expressed Genes for Small Molecules
Set type: small molecule perturbation
Association: gene-small molecule associations by differential expression of gene following small molecule perturbation
Measurement: gene expression by microarray

Increased expression (97):
- ANKMY1 (ankyrin repeat and MYND domain containing 1)
- APLP2 (amyloid beta precursor like protein 2)
- ARFGAP1 (ARF GTPase activating protein 1)
- ARHGAP26 (Rho GTPase activating protein 26)
- ARMC9 (armadillo repeat containing 9)
- ASF1A (anti-silencing function 1A histone chaperone)
- AURKA (aurora kinase A)
- BAG4 (BAG cochaperone 4)
- BTBD7 (BTB domain containing 7)
- CABIN1 (calcineurin binding protein 1)
- CASP2 (caspase 2)
- CD22 (CD22 molecule)
- CDH1 (cadherin 1)
- CNTNAP2 (contactin associated protein 2)
- CPAP (centrosome assembly and centriole elongation protein)
- CRKL (CRK like proto-oncogene, adaptor protein)
- CTNNBL1 (catenin beta like 1)
- EEA1 (early endosome antigen 1)
- ELL (elongation factor for RNA polymerase II)
- EVI5 (ecotropic viral integration site 5)
- FDX1 (ferredoxin 1)
- FLT4 (fms related receptor tyrosine kinase 4)
- GAD1 (glutamate decarboxylase 1)
- GK (glycerol kinase)
- GLRX3 (glutaredoxin 3)
- H2AX (H2A.X variant histone)
- HAPLN1 (hyaluronan and proteoglycan link protein 1)
- HES2 (hes family bHLH transcription factor 2)
- HLX (H2.0 like homeobox)
- HNF1B (HNF1 homeobox B)
- HOMER3 (homer scaffold protein 3)
- HUS1 (HUS1 checkpoint clamp component)
- ITPKC (inositol-trisphosphate 3-kinase C)
- KCNJ5 (potassium inwardly rectifying channel subfamily J member 5)
- KIF5C (kinesin family member 5C)
- LOC202181
- LTC4S (leukotriene C4 synthase)
- MAPT (microtubule associated protein tau)
- MAST2 (microtubule associated serine/threonine kinase 2)
- MAST4 (microtubule associated serine/threonine kinase family member 4)
- MAZ (MYC associated zinc finger protein)
- MBL1P (mannose binding lectin 1, pseudogene)
- MCL1 (MCL1 apoptosis regulator, BCL2 family member)
- MEGF9 (multiple EGF like domains 9)
- MFAP3L (microfibril associated protein 3 like)
- MMACHC (metabolism of cobalamin associated C)
- MTAP (methylthioadenosine phosphorylase)
- MTERF4 (mitochondrial transcription termination factor 4)
- NF2 (NF2, moesin-ezrin-radixin like (MERLIN) tumor suppressor)
- NLRX1 (NLR family member X1)
- NOC2L (NOC2 like nucleolar associated transcriptional repressor)
- NPM3 (nucleophosmin/nucleoplasmin 3)
- NPR2 (natriuretic peptide receptor 2)
- NT5DC3 (5'-nucleotidase domain containing 3)
- NUFIP1 (nuclear FMR1 interacting protein 1)
- NUMA1 (nuclear mitotic apparatus protein 1)
- PARP3 (poly(ADP-ribose) polymerase family member 3)
- PAX9 (paired box 9)
- PBX1 (PBX homeobox 1)
- PCM1 (pericentriolar material 1)
- PKP3 (plakophilin 3)
- PLK4 (polo like kinase 4)
- PPFIA3 (PPFI scaffold protein A3)
- PRKAG2 (protein kinase AMP-activated non-catalytic subunit gamma 2)
- PRMT2IP (PRMT2 interacting protein)
- RAB28 (RAB28, member RAS oncogene family)
- RGS14 (regulator of G protein signaling 14)
- RTEL1 (regulator of telomere elongation helicase 1)
- SCARB2 (scavenger receptor class B member 2)
- SERINC5 (serine incorporator 5)
- SLC25A16 (solute carrier family 25 member 16)
- SMG5 (SMG5 nonsense mediated mRNA decay factor)
- SMR3A (submaxillary gland androgen regulated protein 3A)
- SMURF1 (SMAD specific E3 ubiquitin protein ligase 1)
- SPATA2L (spermatogenesis associated 2 like)
- SRD5A3 (steroid 5 alpha-reductase 3)
- STK3 (serine/threonine kinase 3)
- SUPT20H (SPT20 homolog, SAGA complex component)
- TAF15 (TATA-box binding protein associated factor 15)
- TBC1D30 (TBC1 domain family member 30)
- TFAP2C (transcription factor AP-2 gamma)
- TLE4 (TLE family member 4, transcriptional corepressor)
- TMEM63A (transmembrane protein 63A)
- TMEM80 (transmembrane protein 80)
- TMEM8B (transmembrane protein 8B)
- TNFRSF25 (TNF receptor superfamily member 25)
- TRAPPC14 (trafficking protein particle complex subunit 14)
- TRIM25 (tripartite motif containing 25)
- TTC38 (tetratricopeptide repeat domain 38)
- TUBG2 (tubulin gamma 2)
- TUBGCP2 (tubulin gamma complex component 2)
- VCAN (versican)
- VPS37A (VPS37A subunit of ESCRT-I)
- VWA8 (von Willebrand factor A domain containing 8)
- ZBTB22 (zinc finger and BTB domain containing 22)
- ZBTB7A (zinc finger and BTB domain containing 7A)
- ZNF839 (zinc finger protein 839)

Decreased expression (99):
- ADAMTS1 (ADAM metallopeptidase with thrombospondin type 1 motif 1)
- ADAMTSL3 (ADAMTS like 3)
- ARHGAP10 (Rho GTPase activating protein 10)
- ARHGEF5 (Rho guanine nucleotide exchange factor 5)
- ATP7B (ATPase copper transporting beta)
- AUH (AU RNA binding methylglutaconyl-CoA hydratase)
- B4GALNT1 (beta-1,4-N-acetyl-galactosaminyltransferase 1)
- BAP1 (BRCA1 associated deubiquitinase 1)
- CALCOCO1 (calcium binding and coiled-coil domain 1)
- CARD8 (caspase recruitment domain family member 8)
- CATSPERZ (catsper channel auxiliary subunit zeta)
- CBL (Cbl proto-oncogene)
- CCDC69 (coiled-coil domain containing 69)
- CDH3 (cadherin 3)
- CFAP44 (cilia and flagella associated protein 44)
- CHRNB1 (cholinergic receptor nicotinic beta 1 subunit)
- CLK1 (CDC like kinase 1)
- DAPP1 (dual adaptor of phosphotyrosine and 3-phosphoinositides 1)
- DGCR11 (DiGeorge syndrome critical region gene 11)
- DRC9 (dynein regulatory complex subunit 9)
- E2F1 (E2F transcription factor 1)
- EEF2KMT (eukaryotic elongation factor 2 lysine methyltransferase)
- ELAVL2 (ELAV like RNA binding protein 2)
- EPPK1 (epiplakin 1)
- ERMAP (erythroblast membrane associated protein (Scianna blood group))
- F8 (coagulation factor VIII)
- FANCC (FA complementation group C)
- FOXC1 (forkhead box C1)
- GARRE1 (granule associated Rac and RHOG effector 1)
- GIT1 (GIT ArfGAP 1)
- GNL1 (G protein nucleolar 1)
- GTF2A1 (general transcription factor IIA subunit 1)
- HIRA (histone cell cycle regulator)
- HOXC10 (homeobox C10)
- IFI44L (interferon induced protein 44 like)
- IKZF5 (IKAROS family zinc finger 5)
- IL17RA (interleukin 17 receptor A)
- IPO8 (importin 8)
- IRAK4 (interleukin 1 receptor associated kinase 4)
- KMT5A (lysine methyltransferase 5A)
- KPTN (kaptin, actin binding protein)
- LPAR6 (lysophosphatidic acid receptor 6)
- LZTS3 (leucine zipper tumor suppressor family member 3)
- MAMLD1 (mastermind like domain containing 1)
- MANBA (mannosidase beta)
- MBTD1 (mbt domain containing 1)
- MEIS3P1 (Meis homeobox 3 pseudogene 1)
- METTL16 (methyltransferase 16, RNA N6-adenosine)
- MOXD1 (monooxygenase DBH like 1)
- MXD3 (MAX dimerization protein 3)
- OPA3 (outer mitochondrial membrane lipid metabolism regulator OPA3)
- P2RY2 (purinergic receptor P2Y2)
- PAK3 (p21 (RAC1) activated kinase 3)
- PALB2 (partner and localizer of BRCA2)
- PAN2 (poly(A) specific ribonuclease subunit PAN2)
- PLAC8 (placenta associated 8)
- PLCD1 (phospholipase C delta 1)
- POLH (DNA polymerase eta)
- POLL (DNA polymerase lambda)
- POLM (DNA polymerase mu)
- PPIP5K1 (diphosphoinositol pentakisphosphate kinase 1)
- PPP3R1 (protein phosphatase 3 regulatory subunit B, alpha)
- PRKAA2 (protein kinase AMP-activated catalytic subunit alpha 2)
- PRMT7 (protein arginine methyltransferase 7)
- PTPN6 (protein tyrosine phosphatase non-receptor type 6)
- R3HCC1L (R3H domain and coiled-coil containing 1 like)
- RNF19A (ring finger protein 19A, RBR E3 ubiquitin protein ligase)
- ROGDI (rogdi atypical leucine zipper)
- SCAI (suppressor of cancer cell invasion)
- SEC14L2 (SEC14 like lipid binding 2)
- SESN1 (sestrin 1)
- SETD1B (SET domain containing 1B, histone lysine methyltransferase)
- SLC25A10 (solute carrier family 25 member 10)
- SMA4
- SMARCD3 (SWI/SNF related BAF chromatin remodeling complex subunit D3)
- SMG1 (SMG1 nonsense mediated mRNA decay associated PI3K related kinase)
- SPIDR (scaffold protein involved in DNA repair)
- ST3GAL5 (ST3 beta-galactoside alpha-2,3-sialyltransferase 5)
- STBD1 (starch binding domain 1)
- TAB1 (TGF-beta activated kinase 1 (MAP3K7) binding protein 1)
- TAP1 (transporter 1, ATP binding cassette subfamily B member)
- TDRD3 (tudor domain containing 3)
- THOC6 (THO complex subunit 6)
- TIMM50 (translocase of inner mitochondrial membrane 50)
- TMBIM1 (transmembrane BAX inhibitor motif containing 1)
- TMEM121 (transmembrane protein 121)
- TMEM131L (transmembrane 131 like)
- TMEM242 (transmembrane protein 242)
- WDR25 (WD repeat domain 25)
- WDR37 (WD repeat domain 37)
- ZFP36 (ZFP36 zinc finger CCCH-type)
- ZNF112 (zinc finger protein 112)
- ZNF16 (zinc finger protein 16)
- ZNF34 (zinc finger protein 34)
- ZNF385D (zinc finger protein 385D)
- ZNF552 (zinc finger protein 552)
- ZNF574 (zinc finger protein 574)
- ZNF84 (zinc finger protein 84)
- ZXDC (ZXD family zinc finger C)
